Organism: Homo sapiens
Source: Enrichr library L1000 Kinase and GPCR Perturbations
Set type: genes differentially expressed after knockdown, knockout, mutation or overexpression of the named gene
Resource: https://clue.io/

Up-regulated or higher (300):
AAMDC, ABHD18, ACHE, ADAM5, ADAMTS6, AFG2B, ALOX5, ANKRD34C, ANP32A-IT1, ARHGAP26, ASIC1, ATG16L1, BCHE, C4BPB, CA11, CAMSAP1, CAPN6, CASK, CCKBR, CCR1, CCT5, CCZ1B, CDH13, CDK19, CENPE,
CEP41, CFAP45, CHAC1, CHRND, CINP, CLDN5, CLEC4E, CLP1, CNOT4, CPQ, CPT2, CRK, CRTC3, CSF2RB, CST5, CTAG2, CYP2B6, CYP2E1, CYP2U1, CYP39A1, CYP4F2, CYSLTR2, CYTIP, DELEC1, DES,
DIAPH2-AS1, DIMT1, DKFZP434C153, DLGAP1, DNM3, DOP1B, DSG3, ECI1, EEF1A1, EIF2S1, EIF4G3, ENTPD1, EPB41L5, EPM2A, ERI2, EXOSC2, FABP6, FAIM, FAM234B, FBXO41, FCAR, FGD1, FGF22, FLJ11292, FLJ20712,
FOXG1, FUT2, GAPDH, GJD2, GNG10, GNL1, GP6, GPATCH4, GPR137, GPR63, GRIA3, GSN-AS1, GTF2F1, GTF3C4, GTPBP2, GUCY1A1, H3C6, HCG4B, HCK, HCRTR2, HDGFL3, HPRT1, HR44, HS2ST1, HSD3B2,
HSPB3, HYDIN, IBA57, IFNA1, IFNA7, IKZF2, IL9R, INPP4A, ITCH, ITGAM, ITGAX, JAM2, JTB, KAT7, KATNIP, KCNK13, KCTD20, KIAA1654, KIF2A, KIR2DL1, KIR3DL1, KRI1, LAIR1, LEMD3, LMOD1,
LOC100131825, LPCAT3, MAGEA4, MAGEL2, MAGI2, MAGIX, MAP2K5, MAP3K20, MAP7D3, MAPK8, MB, MC5R, MEAK7, MOAP1, MRPL16, MRPL2, MT3, MYO1F, N4BP3, NAP1L2, NGRN, NIPA2, NKX3-2, NLGN4X, NMBR,
NOS1, NOVA2, NPAP1, NPIPB3, NPM3, NPVF, NPY2R, NR4A2, ONECUT1, OR10H1, OR11A1, OR1A2, OR1G1, OR6A2, OR7C1, OR7E19P, ORC1, P2RX2, PARP1, PAX9, PBXIP1, PCBP3, PCDH1, PCDHA2, PCDHB8,
PCDHGA8, PID1, PLEKHO2, PLXNA2, PNRC1, POGZ, POLQ, PPP1R12B, PRDM9, PRKAB2, PRKCH, PRLR, PRO2012, PRO2964, PRR11, PRRC2B, PSD3, PTTG3P, QRICH1, RABGGTA, RACK1, RALBP1, RAP2B, RBM17, REG3A,
REST, RFPL3, RFX5, RGS3, RGS6, RNF17, RNF185, RORB, RPH3A, RPL23A, RPL41, RPS17, RPS18, RPS3A, RRAGD, RYR3, SCAND2P, SCARF1, SCN10A, SCN2A, SCN8A, SGTA, SH2D2A, SH2D3C, SH3GLB1,
SHOX2, SIRT3, SIRT5, SKI, SLC25A30, SLC30A3, SLC35E1, SLC66A3, SLTM, SMC3, SMG6, SMG7, SMNDC1, SMPX, SND1-IT1, SOX2, SP4, SPAM1, SPCS3, SPTB, SRPK1, SSBP2, ST20, ST3GAL5, STATH,
STK17B, SYMPK, SYT12, TAF7, TAPT1, TARS2, TAS2R16, TBX1, TCEAL2, TGM4, TIAM2, TIE1, TM6SF1, TMBIM4, TMCO6, TOR1A, TRAPPC9, TRIM15, TRIM9, TRMT9B, TTK, ULK1, UNC45A, UNC5C, UNKL,
UQCRC2, USP21, USP8, VN1R1, VPS11, WRNIP1, XAF1, XPNPEP3, ZC3H3, ZFAND6, ZKSCAN7, ZMAT4, ZNF205-AS1, ZNF211, ZNF221, ZNF235, ZNF277, ZNF287, ZNF334, ZNF345, ZNF460, ZNF480, ZNF667, ZNF695, ZNF768

Down-regulated or lower (300):
ABCA12, ACE, ACE2, ADAMTS2, AFF1, AGAP1, AGL, AKAP11, AKAP17A, ALDH7A1, ALLC, AMDHD2, ANKZF1, ANXA4, AP5S1, APH1B, ARFRP1, ARHGAP35, ARHGEF10, ASPA, ASTE1, ATF6B, ATXN7L1, AURKAIP1, BACE2,
BECN1, BFSP2, BNC1, BTG3, CACNA1B, CAD, CADM4, CASKIN2, CCDC51, CCDC70, CCDC88C, CDC25A, CEMIP2, CFAP70, CHMP7, CHN1, CHPF, CHRNA6, CIITA, CLCN2, CLCN6, COASY, COL17A1, CROCC, CROCCP3,
CRYBB3, CRYBG2, CSTF2, CT55, CTNNBIP1, CTSC, CUBN, CYP2F1, DDB2, DKKL1, DLG1, DNAH9, DNM2, DPH2, DPYSL2, DR1, DUS1L, DUSP12, DUX4L8, E4F1, ECE1, EDF1, ELAC2, ELL, ENTPD2,
ERCC1, ETV7, EVA1B, EXOG, FAAP100, FAM174C, FBXL8, FBXO24, FGF17, FMO1, FN3KRP, FOXJ3, FOXL1, FZD5, GABRG3, GDF15, GFOD3P, GFPT1, GIPC1, GIPC2, GJB5, GNB1L, GOLGA2P5, GPN2, GPR35,
GPR39, GPT, GPX4, GREB1L, GRK4, GSTM1, HACD1, HAO2, HOXA3, IMPG2, ING1, IP6K2, ITGB1BP1, JADE2, JHY, KCNK15, KDELR3, KIF13A, KLF12, KRT23, KRT8P12, L1TD1, LDLR, LEPROTL1, LMO1,
LMTK2, LOC282997, LRRC14, MAP2K6, MAP6D1, MAP7D1, MAPK1IP1L, MAPK8IP3, MCM3AP, MEAF6, MEGF9, MGAT3, MGAT5, MIR622, MLST8, MLXIP, MNMIP1, MPC2, MPV17, MTA2, MTERF4, MTHFR, MTIF2, MTMR12, MTMR2,
MTMR8, MUS81, MVP, NADK, NAXD, NF2, NFU1, NKX2-8, NPC2, NPTX2, OAZ3, OLIG2, OR10C1, OR12D2, OSBPL2, OTOF, OTUD7B, PACS2, PAFAH1B2, PALS2, PCBP4, PDE6B, PEX11A, PFKL, PGP,
PHKA1, PHKG2, PHLPP2, PLD1, POLR3F, POU4F3, PPARD, PPM1G, PPT2, PRAF2, PRKD2, PRPF3, PSKH1, PSMB5, PSMG1, PTCH1, PTPRS, R3HCC1, RAB30, RBBP6, RBM15, RBM7, RBMS2, RBMXL2, RBP3,
RCAN3, RCBTB1, RCN2, RERE, RHOBTB2, RHOT2, RNASE1, RNF121, RNF126P1, RNH1, RPN1, RRP1, RTCB, RYBP, SACK1E, SCAP, SCNN1D, SCNN1G, SDF4, SDHB, SETD2, SH2B1, SH3BP1, SHMT1, SHPK,
SIDT2, SIRT4, SLC13A1, SLC22A5, SLC25A15, SLC26A6, SLC35F6, SLC38A12, SLC4A5, SLC5A12, SLC9D1, SMAD5-AS1, SMG5, SNAPC3, SNAPC4, SOX15, SPON2, SPR, SRSF7, STAT2, STMN1, STX7, SYCP1, SYNJ2, TBC1D2,
TBC1D29P, TBX10, TET3, TEX261, TEX28, TGFBI, THOC6, TICAM1, TMEM40, TMEM50A, TMEM94, TONSL, TPRKB, TRAPPC12, TREX1, TSG101, TUBA1A, TUBA3D, TUBG2, TUFM, UBA1, UBA3, UBAP1, UGT2B28, UIMC1,
UMPS, UQCRC1, URM1, UTF1, VPS51, WAPL, WDR77, WNT1, XPO4, YIPF6, YPEL5, ZBTB32, ZDHHC24, ZHX3, ZMYM1, ZMYND8, ZNF142, ZNF174, ZNF202, ZNF219, ZNF318, ZNF544, ZNF79, ZNHIT2, ZXDB

Gene list: PIM2 knockdown 96h HEPG2
